WDR76
Homo sapiens, CM4AI KOLF21J CRISPRi Gene Perturbation Atlas, Harmonizome

Up-regulated genes (228):
ABCA10, ABCA9, ACCSL, ACOT12, ACP4, ACTL7A, ADAMTS18, ADGRE3, ADGRF4, ADRB2, AKR7L, AMBRA1, ANGPTL4, ANKRD34A, ANKRD36C, ANKRD62, APLN, ARSA, ARSI, ATP13A5, AXDND1, BAALC, BACH1, BANF2, BLTP1,
BTBD9, BTNL8, C1orf198, C3orf22, C8orf90, CACNG3, CAMK2B, CARD8, CCDC83, CCN5, CD177, CDH17, CDIN1, CEP295NL, CFAP299, CFAP65, CGB7, CH25H, CHCT1, CHRNA1, CHST5, CIDEA, CLUL1, CNBD2, CRYBA1,
CSRNP3, CT55, CTSF, CYP2C19, CYP3A43, DBN1, DCTD, DENND6A, DNAAF1, DUSP29, DUXB, EBF2, EGR1, ELF4, FBN1, FBP1, FOXE3, FUT9, GAD2, GATA2, GBP6, GDPD3, GIPC3, GJB5, GNRH2,
GPA33, GPR78, GREM1, GSTM2, GYS2, H3-5, H3-7, HECTD2, HOGA1, HPGD, HPX, HRCT1, HSPD1, IFITM10, IGF2, IGFL4, INPP5B, ITGA11, JAG2, KBTBD4, KCNJ9, KIF2B, KLHL41, KLHL6, KTN1,
KY, LGALS3BP, LMAN1, LMO1, LMOD3, LOC124909439, LRRC71, LTK, MAGEA2B, MAPK9, MATR3, MC5R, MEIKIN, MEIS3, MGAT1, MME, MMP12, MS4A18, MTX2, MXD1, MYCT1, MYF6, MYL10, MYL4, MYOCOS,
MYOF, MYOM3, NAPSA, NARF, NECAP2, NICN1, NMUR2, NPIPA7, NPNT, NPPA, NPR3, NRN1, NUTM2A, OR10A5, P2RX2, PCDHB12, PCDHGA7, PDCD6IP, PFN4, PGAM4, PHLDB3, PIGZ, PLGLB1, PLK5, PMP2,
POU5F1, PPP1R3C, PPP2CB, PRB2, PRKAR2A, PRMT8, PRMT9, PRR29, PRSS38, PSORS1C2, RAB8A, RAC3, RAVER2, RBM10, RCN2, REXO2, RFX1, ROBO4, RP1, RPL3L, SCAF4, SCGB1D4, SCN10A, SCN2B, SCN3B,
SCNN1D, SCRT1, SDCCAG8, SERINC4, SETMAR, SH2D1A, SH3BGRL, SHISA8, SHOX2, SIM2, SLC10A6, SLC22A10, SLC22A14, SLC30A4, SLC38A8, SLC46A2, SLC6A13, SLC6A3, SLC9A6, SLCO2B1, SLCO6A1, SMARCA2, SMCO3, SMLR1, SOHLH1,
SPDEF, SPDYE5, SPINK4, STK3, TIMD4, TIPE1, TMEM204, TMPRSS11A, TMPRSS13, TMPRSS7, TNNI1, TNS4, TPM4, TRPV4, TTLL7, TWIST1, UACA, UGT1A8, ULBP3, UPK3B, USP50, VSTM2B, WFDC1, ZC3H12D, ZMYND12,
ZNF132, ZNF474, ZNF530
